Set: Splenic Mock Hiv-1-Infected Humanized GSE92262 1
Species: Homo sapiens
Database: Enrichr library RNAseq Automatic GEO Signatures Human
Study: GSE92262
Set type: genes differentially expressed between conditions of a GEO RNA-seq study

Up-regulated or higher (250):
ABCC2, ABTB2, AC007163.1, AC007325.1, AC083899.3, ACRBP, ACTR8, AFG2B, AIG1, ALCAM, AMZ2P1, ANKRD36BP1, ARHGEF10, ARSB, ATOSA, ATP6V1C2, BCAR3, BCL2A1, BTBD8, C18orf32, C19orf18, C5, C9orf43, CCDC144A, CCL22,
CD55, CD86, CECR2, CEP164P1, CEPT1, CH17-224D4.1, CH17-224D4.2, CHD9, CHM, CLMN, COL28A1, COL9A3, CORO2B, CPNE1, CTC-273B12.7, CTD-2026D20.3, CYP11B1, DCHS1, DDX11L9, DDX55, DENND4A, DENND5B, DHRS4L1, DHRS4L2, DHX37,
DISP1, DSEL, DUX4L19, DUX4L26, DYM, DYRK4, EAF2, EFCAB13, ELOA2, ERAP2, ERBB3, EVI5, EXOSC6, F8A3, FAABTP, FAM157A, FAM177B, FAM86JP, FO538757.1, FOXA1, FPR2, GABBR1, GKAP1, GOLGA6L9, GOT2P2,
GPATCH11, GRHPR, GSAP, GTF2IP20, GUSBP3, HEATR6, HEPHL1, HLA-DPB2, HMBOX1, HNRNPA1P49, HSD17B7P2, HSP90B1, HSPA9P1, IFNLR1, IGHEP1, IGHV1-3, IGHV1-46, IGHV1-69-2, IGHV3-43, IGHV3-53, IGHV3-7, IGHV3-73, IGHV3-74, IGHV4-39, IGHV5-51,
IGKC, IGKV1-27, IGKV1-39, IGKV1-6, IGKV1D-12, IGKV1D-8, IGKV2D-28, IGLV2-23, IGLV3-27, IGLV4-69, ITPR1, KBTBD8, KCNJ1, KCNMB3, KCNN3, KDM4C, KIF27, KIR2DS4, KRT17P2, LCN8, LILRB1, LIPT1, LLNLF-176F2.1, LRRC37A3, LRRK2,
LSM10, LTK, MAGED4B, MAMDC2, MAP3K13, MAP4K5, MBTD1, MDM4, MFN1, MIS12, MMUT, MRPL19, MRPS17, MRPS25, MTHFD2L, MYBL1, MZB1, NAMPTP1, NARS2, NBEA, NBPF7P, NCOA3, NEB, NPIPB11, NSF,
NSFP1, OGFOD3, OR1S1, OR52I1, ORC4, P2RY14, PAN2, PARP15, PCBP3, PDPR, PEBP1P2, PHKB, PMS2P1, POLR1B, POLR1E, POLR2J4, PPFIBP2, PPP1R21, PPP2R3C, PRPH2, PTOV1, PWP2, RAB33B, RBM6, RBMS2,
RFPL4AL1, RIC1, ROBO2, RP11-111K18.1, RP11-253E3.1, RP11-259G18.3, RP11-49E18.1, RP11-536C10.12, RP11-603B24.1, RP11-631M6.2, RP11-677O4.4, RP11-74E24.2, RP11-823P9.3, RP11-863K10.4, RP3-425P12.4, RP4-539M6.19, RPL9, RPSAP16, RRP7A, SCAF11, SCG2, SIDT2, SKP1P1, SLAMF7, SLC16A12,
SLC1A4, SLC25A19, SLC2A3P1, SLC45A2, SLC7A3, SMC6, SNX25, SP140, SP140L, SPATA31D4, SPMIP4, SRPRB, SYS1-DBNDD2, TAGLN, TEX21P, TFAP4, TGM2, TLR6, TMEM117, TMEM119, TMEM191A, TMOD2, TPTE, TREML4, TSKS,
TSPAN3, TSPAN32, TTLL13, TUBB8, TUBE1, TUT4, UBE2D1, UGT8, USP17L2, USP28, UTS2, WASHC4, WDR19, ZNF107, ZNF215, ZNF253, ZNF486, ZNF506, ZNF660, ZNF776, ZNF813, ZNF90, ZNF91, ZNF93, ZNG1A

Down-regulated or lower (250):
MAST4 GOLGA6L5P ARRB2 SPRY3 NEFH FMOD SIGLEC12 PLCD1 CISH TMEM144 CTA-714B7.4 ATP1A1 RNASEK-C17orf49 BCL11B CD3G RP11-371A22.1 CES1 ATP5IF1 TENM4 MAPK7 ZNF674 HPCAL1 RP3-476K8.4 TMCC2 SARDH
RPSAP28 CACNA1H BSG TNF SLC71A3P POTEJ AC068137.13 RPSAP11 GNL3LP1 KXD1 SMG1P3 TRBC2 F8A1 H2BP6 AC125238.2 EFHD2 FRMD4B PIBF1 NPIPB4 ORAI1 TMCC1 SPCS2P4 LIX1L PABPC3 CRIP1
CPA1 RP11-819M15.2 CEP170B GLRX3 RNFT2 NBPF12 CD5 ACTN3 YWHAH HSPA8P5 ACKR3 RPL9P8 TUBA4A UROD LPAR6 PGM1 TBPL2 LAX1 GTF2H2C_2 AP000350.6 PPFIA3 LONRF2 MBOAT1 PHACTR2 SULT1A1
CEP85 TRAV12-2 RGPD1 FSIP1 DCLRE1CP1 LAT CH507-9B2.5 TOX ICOS RUNX2 CYP3A7-CYP3A51P CCDC43 WASH7P RPSAP21 EIF4BP6 SCLY RP11-85G20.2 DGCR6L MAFB RPL4P4 TRAV1-1 AC024592.12 PLPBP SLC2A4RG EVI2A
IL32 ANK1 LTBP4 HSPA8P8 DHCR7 SLCO3A1 CD99L2 AGAP3 H2BC26 NHERF1 ST8SIA1 AKIP1 SQLE RP11-104D3.2 TECR CD40LG UNKL RP11-446E9.1 TBCD GRAMD1A ZNF831 MYL9 DGKA ACTBP2 SAPCD1
HBD SLC35D2 TMEM191B MKRN4P JAG2 LIPC TRBV5-4 TADA2A RGPD6 RP11-298I3.5 INSIG1 SMS GOLGA6L22 SRGN ATXN1 PEX26 HNRNPCP1 CTC-260E6.2 SMN1 TRAC FZD3 LRP8 TRBC1 CMAHP CAMK2G
NPIPB8 MCAM TIAM2 EEF1GP1 ALG1L13P TMPRSS3 RGS6 RPL4P3 PI4KAP2 RP11-22B23.1 GSTM1 SPOCK2 DMTN DHCR24 RPL7P21 ADAP1 PTH2R DBNDD2 TCF7 CD226 TAS2R31 ARHGAP11B RGS18 RPL17P20 CTC-512J14.7
RP11-64K7.1 RP11-619A10.1 EDARADD KIFBP CD320 IL6R RP11-98J23.2 PI4KAP1 THAP11 SPA17 DGKZ PKD2 ACTG2 RCBTB2 STARD9 TBC1D3L RUMY2 KCTD21 OTUD7A ZNF266 PTTG1 ANKRD55 PRKCI DDIT4 STX16-NPEPL1
NDFIP1 CD4 ZAP70 ANK2 CXCR3 FLT3LG ZNF600 ARHGAP18 COL18A1 SDHAP1 RP11-114H24.2 HSPA8P1 NOD2 PTPRN2 NUDT19 CD3D RPL7P46 DHRS1 CSNK1A1L PRSS21 CTDSP1 RP11-343B5.1 NR1I2 SAXO4 KIR3DS1
HSPA8P9 S100A6 LOC102724560 LCK MRPL23 RPL7P5 RHOBTB3 FXYD5 RP11-567G24.1 POTEKP S100A11 AC139143.2 TMEM256-PLSCR3 ALDH1B1 TPRA1 DDX6P1 CD3E ETV7 HLA-DQB2 MVP CD27 AGFG2 KCNAB2 H2AX DYRK2
